# Nevirapine_SW 1088

Organism: Homo sapiens
Source: Harmonizome dataset Tahoe Therapeutics Tahoe 100M Perturbation Atlas
Set type: drug perturbation
Association: gene-drug perturbation associations by differential expression of gene following drug perturbation
Measurement: gene expression by RNA-seq

Nevirapine perturbation in SW 1088 cell line (Tahoe Therapeutics)

Increased expression (100):
- COL6A3 (collagen type VI alpha 3 chain)
- MYH9 (myosin heavy chain 9)
- ERRFI1 (ERBB receptor feedback inhibitor 1)
- FN1 (fibronectin 1)
- HSP90AB1 (heat shock protein 90 alpha family class B member 1)
- AKAP12 (A-kinase anchoring protein 12)
- FRMD6 (FERM domain containing 6)
- ROBO2 (roundabout guidance receptor 2)
- MYOF (myoferlin)
- AGAP1 (ArfGAP with GTPase domain, ankyrin repeat and PH domain 1)
- DCBLD2 (discoidin, CUB and LCCL domain containing 2)
- MAML2 (mastermind like transcriptional coactivator 2)
- NKD1 (NKD inhibitor of Wnt signaling pathway 1)
- CDH13 (cadherin 13)
- ITGB1 (integrin subunit beta 1)
- ANO6 (anoctamin 6)
- SOD2 (superoxide dismutase 2)
- FMNL2 (formin like 2)
- KDM6A (lysine demethylase 6A)
- HNRNPA2B1 (heterogeneous nuclear ribonucleoprotein A2/B1)
- CRIM1 (cysteine rich transmembrane BMP regulator 1)
- TVP23C-CDRT4 (TVP23C-CDRT4 readthrough)
- GBE1 (1,4-alpha-glucan branching enzyme 1)
- SH3GL1 (SH3 domain containing GRB2 like 1, endophilin A2)
- SON (SON DNA and RNA binding protein)
- SPTBN1 (spectrin beta, non-erythrocytic 1)
- ESYT2 (extended synaptotagmin 2)
- DST (dystonin)
- PLEC (plectin)
- MAP4K4 (mitogen-activated protein kinase kinase kinase kinase 4)
- ASAP2 (ArfGAP with SH3 domain, ankyrin repeat and PH domain 2)
- LOXL2 (lysyl oxidase like 2)
- PTPN14 (protein tyrosine phosphatase non-receptor type 14)
- ANKRD11 (ankyrin repeat domain 11)
- RASAL2 (RAS protein activator like 2)
- SMURF1 (SMAD specific E3 ubiquitin protein ligase 1)
- TOP2A (DNA topoisomerase II alpha)
- YTHDC1 (YTH N6-methyladenosine RNA binding protein C1)
- MEF2A (myocyte enhancer factor 2A)
- SMYD3 (SET and MYND domain containing 3)
- LUC7L2 (LUC7 like 2, pre-mRNA splicing factor)
- INTS10 (integrator complex subunit 10)
- ASCC3 (activating signal cointegrator 1 complex subunit 3)
- MGAT5 (alpha-1,6-mannosylglycoprotein 6-beta-N-acetylglucosaminyltransferase)
- RASA3 (RAS p21 protein activator 3)
- ATP13A3 (ATPase 13A3)
- TENT5A (terminal nucleotidyltransferase 5A)
- CKAP5 (cytoskeleton associated protein 5)
- SF3B1 (splicing factor 3b subunit 1)
- MSH3 (mutS homolog 3)
- PPP3R1 (protein phosphatase 3 regulatory subunit B, alpha)
- MYCBP2 (MYC binding protein 2)
- ABI2 (abl interactor 2)
- SERINC3 (serine incorporator 3)
- AKR1B10 (aldo-keto reductase family 1 member B10)
- SPTY2D1 (SPT2 chromatin protein domain containing 1)
- SEPTIN2 (septin 2)
- MAP3K5 (mitogen-activated protein kinase kinase kinase 5)
- EPS8 (EGFR pathway substrate 8, signaling adaptor)
- MARF1 (meiosis regulator and mRNA stability factor 1)
- SEPTIN9 (septin 9)
- ITCH (itchy E3 ubiquitin protein ligase)
- HJURP (Holliday junction recognition protein)
- NUDCD3 (NudC domain containing 3)
- NOTCH2 (notch receptor 2)
- PREPL (prolyl endopeptidase like)
- WASHC4 (WASH complex subunit 4)
- ANLN (anillin, actin binding protein)
- TBC1D22A (TBC1 domain family member 22A)
- TCERG1 (transcription elongation regulator 1)
- PPP1R12A (protein phosphatase 1 regulatory subunit 12A)
- PATJ (PATJ crumbs cell polarity complex component)
- VGF (VGF nerve growth factor inducible)
- ARFGEF1 (ARF guanine nucleotide exchange factor 1)
- ESF1 (ESF1 nucleolar pre-rRNA processing protein)
- PPFIBP1 (PPFIB scaffold protein 1)
- ZFR (zinc finger RNA binding protein)
- NUS1 (NUS1 dehydrodolichyl diphosphate synthase subunit)
- SLC35F5 (solute carrier family 35 member F5)
- PPP3CB (protein phosphatase 3 catalytic subunit beta)
- ARRDC3 (arrestin domain containing 3)
- GNPDA1 (glucosamine-6-phosphate deaminase 1)
- ATXN1 (ataxin 1)
- CBFB (core-binding factor subunit beta)
- PDE4D (phosphodiesterase 4D)
- CDC42 (cell division cycle 42)
- HAPSTR1 (HUWE1 associated protein modifying stress responses)
- LRP12 (LDL receptor related protein 12)
- BICD1 (BICD cargo adaptor 1)
- FAM219A (family with sequence similarity 219 member A)
- PDE8A (phosphodiesterase 8A)
- TP53BP1 (tumor protein p53 binding protein 1)
- NCOR1 (nuclear receptor corepressor 1)
- BNIP3L (BCL2 interacting protein 3 like)
- ACTN1 (actinin alpha 1)
- WWC2 (WW and C2 domain containing 2)
- TGFBR2 (transforming growth factor beta receptor 2)
- TMEM245 (transmembrane protein 245)
- PTGES2 (prostaglandin E synthase 2)
- DYNC2I1 (dynein 2 intermediate chain 1)

Decreased expression (100):
IGFBP3, TMSB10, MT2A, GAPDH, VIM, HLA-B, TGFBI, SPARC, FTL, B2M, ZC3HAV1, CALD1, TIMP3, IGFBP7, CALR, HSPA5, MT1X, POTEF, FTH1, TMEM158, HIP1, RPS8, SERPINE2, ERC2, NAMPT,
PTMA, RPL23, RPL34, TPT1, GARS1, RPL35A, ANXA2, RPLP1, HSP90B1, CAVIN1, ADM, RNF145, RPLP2, PGK1, WAC, S100A6, STC1, SLC38A2, TNS3, NDRG1, RND3, RPL37, TAX1BP1, HLA-A, S100A9,
CYP1B1, PHLDA1, RBM39, OSMR, ACTG1, RPL11, ZFAND3, PDIA6, SERF2, GNB1, PTN, TPM4, RPL37A, LRRFIP1, GNAS, RPL28, ZNF395, S100A10, RAB7A, RPS27A, HLA-C, SRP72, MAP1B, CBX3, RACK1,
KYNU, RPS6, CNOT8, BHLHE40, CTNNA1, SETD5, RPL26, UBC, YWHAG, NUCKS1, MAP4, HNRNPH1, SEPTIN7, TPI1, ARPC2, DSTN, CCNI, PRSS23, ENO1, TBCA, FAF2, CKAP4, PDLIM5, RAB1A, UBXN4
